Organism: Homo sapiens
Source: Harmonizome dataset Tahoe Therapeutics Tahoe 100M Perturbation Atlas
Set type: drug perturbation
Association: gene-drug perturbation associations by differential expression of gene following drug perturbation
Measurement: gene expression by RNA-seq

Increased expression (100):
- PDE4B (phosphodiesterase 4B)
- PDE4D (phosphodiesterase 4D)
- HDAC9 (histone deacetylase 9)
- RPS6 (ribosomal protein S6)
- FOXP1 (forkhead box P1)
- CPED1 (cadherin like and PC-esterase domain containing 1)
- RPS8 (ribosomal protein S8)
- AHNAK (AHNAK nucleoprotein)
- SOX6 (SRY-box transcription factor 6)
- TPT1 (tumor protein, translationally-controlled 1)
- HSP90AA1 (heat shock protein 90 alpha family class A member 1)
- EGFR (epidermal growth factor receptor)
- NFAT5 (nuclear factor of activated T cells 5)
- PTMA (prothymosin alpha)
- GLI3 (GLI family zinc finger 3)
- RPL31 (ribosomal protein L31)
- PKM (pyruvate kinase M1/2)
- RBMS3 (RNA binding motif single stranded interacting protein 3)
- NPAS2 (neuronal PAS domain protein 2)
- RPL35A (ribosomal protein L35a)
- PDGFC (platelet derived growth factor C)
- ZNF608 (zinc finger protein 608)
- ANXA1 (annexin A1)
- EZR (ezrin)
- B3GALT1 (beta-1,3-galactosyltransferase 1)
- EEF2 (eukaryotic translation elongation factor 2)
- RPL37A (ribosomal protein L37a)
- EEF1A1 (eukaryotic translation elongation factor 1 alpha 1)
- ENO1 (enolase 1)
- VCL (vinculin)
- RPS3 (ribosomal protein S3)
- TCF7L2 (transcription factor 7 like 2)
- FER1L6 (fer-1 like family member 6)
- ASCC3 (activating signal cointegrator 1 complex subunit 3)
- RPL9 (ribosomal protein L9)
- SRRM2 (serine/arginine repetitive matrix 2)
- SPATS2L (spermatogenesis associated serine rich 2 like)
- EXT1 (exostosin glycosyltransferase 1)
- FAT1 (FAT atypical cadherin 1)
- ASH1L (ASH1 like histone lysine methyltransferase)
- LOC102724023 (glutamine amidotransferase class 1 domain containing 3B)
- GLI2 (GLI family zinc finger 2)
- RPL26 (ribosomal protein L26)
- PPP3CA (protein phosphatase 3 catalytic subunit alpha)
- DSCAM (DS cell adhesion molecule)
- RPS12 (ribosomal protein S12)
- RPS13 (ribosomal protein S13)
- VIM (vimentin)
- TACC2 (transforming acidic coiled-coil containing protein 2)
- SPTAN1 (spectrin alpha, non-erythrocytic 1)
- MYL12B (myosin light chain 12B)
- ARL4C (ARF like GTPase 4C)
- CCND1 (cyclin D1)
- NFE2L2 (NFE2 like bZIP transcription factor 2)
- ARRDC3 (arrestin domain containing 3)
- AEBP2 (AE binding protein 2)
- RAB7A (RAB7A, member RAS oncogene family)
- RPS25 (ribosomal protein S25)
- TM4SF1 (transmembrane 4 L six family member 1)
- RPL19 (ribosomal protein L19)
- BPTF (bromodomain PHD finger transcription factor)
- RPL23 (ribosomal protein L23)
- INTS6 (integrator complex subunit 6)
- DUSP4 (dual specificity phosphatase 4)
- SLC38A2 (solute carrier family 38 member 2)
- PTPRG (protein tyrosine phosphatase receptor type G)
- RPL11 (ribosomal protein L11)
- BRD2 (bromodomain containing 2)
- RPL37 (ribosomal protein L37)
- TRIO (trio Rho guanine nucleotide exchange factor)
- TJP1 (tight junction protein 1)
- MTHFD1L (methylenetetrahydrofolate dehydrogenase (NADP+ dependent) 1 like)
- GBE1 (1,4-alpha-glucan branching enzyme 1)
- BMP10 (bone morphogenetic protein 10)
- CRPPA (CDP-L-ribitol pyrophosphorylase A)
- ZMYND8 (zinc finger MYND-type containing 8)
- EPS8 (EGFR pathway substrate 8, signaling adaptor)
- GPATCH8 (G-patch domain containing 8)
- RPL7A (ribosomal protein L7a)
- ZFAND3 (zinc finger AN1-type containing 3)
- HNRNPH1 (heterogeneous nuclear ribonucleoprotein H1)
- ARIH1 (ariadne RBR E3 ubiquitin protein ligase 1)
- RPS23 (ribosomal protein S23)
- TAS2R14 (taste 2 receptor member 14)
- MLIP (muscular LMNA interacting protein)
- GSE1 (Gse1 coiled-coil protein)
- SEPTIN9 (septin 9)
- KLF10 (KLF transcription factor 10)
- MYO5C (myosin VC)
- RPS17 (ribosomal protein S17)
- RPS29 (ribosomal protein S29)
- RPLP2 (ribosomal protein lateral stalk subunit P2)
- CUX1 (cut like homeobox 1)
- ALDH1A2 (aldehyde dehydrogenase 1 family member A2)
- MYOF (myoferlin)
- EIF3A (eukaryotic translation initiation factor 3 subunit A)
- SGMS2 (sphingomyelin synthase 2)
- TMSB10 (thymosin beta 10)
- SLC1A3 (solute carrier family 1 member 3)
- RPS14 (ribosomal protein S14)

Decreased expression (100):
- ERO1A (endoplasmic reticulum oxidoreductase 1 alpha)
- HSP90B1 (heat shock protein 90 beta family member 1)
- HSPA5 (heat shock protein family A (Hsp70) member 5)
- S100A6 (S100 calcium binding protein A6)
- GARS1 (glycyl-tRNA synthetase 1)
- MINDY2 (MINDY lysine 48 deubiquitinase 2)
- NAMPT (nicotinamide phosphoribosyltransferase)
- CNOT6L (CCR4-NOT transcription complex subunit 6 like)
- KDM3A (lysine demethylase 3A)
- USP3 (ubiquitin specific peptidase 3)
- RNF145 (ring finger protein 145)
- GOLGA4 (golgin A4)
- TXNIP (thioredoxin interacting protein)
- TMEM41B (transmembrane protein 41B)
- NUP58 (nucleoporin 58)
- LMAN1 (lectin, mannose binding 1)
- NBAS (NBAS subunit of NRZ tethering complex)
- RBPJ (recombination signal binding protein for immunoglobulin kappa J region)
- TFG (trafficking from ER to golgi regulator)
- XPO1 (exportin 1)
- SEC23A (SEC23 homolog A, COPII component)
- RAB6A (RAB6A, member RAS oncogene family)
- CDC73 (cell division cycle 73)
- LCORL (ligand dependent nuclear receptor corepressor like)
- COPA (coat protein complex I subunit alpha)
- PHIP (PHIP subunit of CUL4-Ring ligase complex)
- SCD (stearoyl-CoA desaturase)
- EVI5 (ecotropic viral integration site 5)
- PDIA6 (protein disulfide isomerase family A member 6)
- ZCCHC7 (zinc finger CCHC-type containing 7)
- FAM162A (family with sequence similarity 162 member A)
- BRWD1 (bromodomain and WD repeat domain containing 1)
- TMEM39A (transmembrane protein 39A)
- PTBP2 (polypyrimidine tract binding protein 2)
- ABCA5 (ATP binding cassette subfamily A member 5)
- PRRC1 (proline rich coiled-coil 1)
- PJA2 (praja ring finger ubiquitin ligase 2)
- ADAM10 (ADAM metallopeptidase domain 10)
- COG6 (component of oligomeric golgi complex 6)
- ZMYM2 (zinc finger MYM-type containing 2)
- PREPL (prolyl endopeptidase like)
- TMEM123 (transmembrane protein 123)
- ANK2 (ankyrin 2)
- HDLBP (high density lipoprotein binding protein)
- PIK3C2A (phosphatidylinositol-4-phosphate 3-kinase catalytic subunit type 2 alpha)
- WSB1 (WD repeat and SOCS box containing 1)
- SEC63 (SEC63 protein translocation regulator)
- MAP3K2 (mitogen-activated protein kinase kinase kinase 2)
- MIER1 (MIER1 transcriptional regulator)
- P4HB (prolyl 4-hydroxylase subunit beta)
- UFM1 (ubiquitin fold modifier 1)
- DCAF6 (DDB1 and CUL4 associated factor 6)
- CCNI (cyclin I)
- TMEM263 (transmembrane protein 263)
- CLINT1 (clathrin interactor 1)
- EPB41 (erythrocyte membrane protein band 4.1)
- SKIC3 (SKI3 subunit of superkiller complex)
- UBA6 (ubiquitin like modifier activating enzyme 6)
- RAD21 (RAD21 cohesin complex component)
- PNISR (PNN interacting serine and arginine rich protein)
- COPB2 (coat protein complex I subunit beta 2)
- EIF4A2 (eukaryotic translation initiation factor 4A2)
- SEC24D (SEC24 homolog D, COPII component)
- EPRS1 (glutamyl-prolyl-tRNA synthetase 1)
- PAICS (phosphoribosylaminoimidazole carboxylase and phosphoribosylaminoimidazolesuccinocarboxamide synthase)
- TMSB4X (thymosin beta 4 X-linked)
- TPD52 (tumor protein D52)
- KIF13A (kinesin family member 13A)
- NUP54 (nucleoporin 54)
- ELP2 (elongator acetyltransferase complex subunit 2)
- SESN2 (sestrin 2)
- NCKAP1 (NCK associated protein 1)
- TAX1BP1 (Tax1 binding protein 1)
- HILPDA (hypoxia inducible lipid droplet associated)
- MORF4L2 (mortality factor 4 like 2)
- UBR5 (ubiquitin protein ligase E3 component n-recognin 5)
- KHDRBS1 (KH RNA binding domain containing, signal transduction associated 1)
- TEC (tec protein tyrosine kinase)
- USP9Y (ubiquitin specific peptidase 9 Y-linked)
- MMAB (metabolism of cobalamin associated B)
- EMSY (EMSY transcriptional repressor, BRCA2 interacting)
- SUCO (SUN domain containing ossification factor)
- NEK7 (NIMA related kinase 7)
- CACNB4 (calcium voltage-gated channel auxiliary subunit beta 4)
- ROCK1 (Rho associated coiled-coil containing protein kinase 1)
- ZFP36L1 (ZFP36 like 1 zinc finger CCCH-type)
- DDIT4 (DNA damage inducible transcript 4)
- ACACA (acetyl-CoA carboxylase alpha)
- CCNG1 (cyclin G1)
- ABHD12 (abhydrolase domain containing 12, lysophospholipase)
- HMGA1 (high mobility group AT-hook 1)
- PICALM (phosphatidylinositol binding clathrin assembly protein)
- CSDE1 (cold shock domain containing E1)
- EIF2AK2 (eukaryotic translation initiation factor 2 alpha kinase 2)
- GOLM2 (golgi membrane protein 2)
- GOLT1B (golgi transport 1B)
- DYM (dymeclin)
- PSAT1 (phosphoserine aminotransferase 1)
- RCOR3 (REST corepressor 3)
- TTK (TTK protein kinase)

Gene set: TAK-901_SNU-1
TAK-901 perturbation in SNU-1 cell line (Tahoe Therapeutics)
